# CPC006 SW948 6H-cot-10b-44.4

Organism: Homo sapiens
Source: Enrichr library LINCS L1000 Chem Pert
Set type: genes differentially expressed after treatment with a drug or compound
Resource: https://clue.io/

Up-regulated or higher (67):
PGRMC1 ARID5B ATOSB SHTN1 GUF1 P4HB CCND2 IGFALS NCR3 CDC45 TAF1A EPS15 P4HA2 MTCL1 TM9SF1 MT1G MATCAP2 MEIS3P1 UBR7 PPFIBP2 NPM1 DYRK2 CSHL1 TRIM13 AP2S1
MAP2K2 BCL10 LGALS4 KCND3 HUNK FGA CYP39A1 MEAK7 HHLA1 PDE4DIP NBR1 ACO2 UBE2C SLC25A4 APOE EHD2 ADRA2A TOX4 KAT7 TMEM63A CCR1 WASHC3 RGS9 KCNK15 MEST
KHDRBS3 UBQLN2 FAM234B CR2 ITGBL1 ODR4 MTMR7 GNL3L BCL7C HUS1 CD47 PIGF PATJ ADH5 THEMIS2 EI24 ERG

Down-regulated or lower (95):
ICAM3 AICDA SNAPC3 CRYZ GABRR2 PLS3 CACNB1 SLC3A2 PAIP1 HLTF CLCN7 RPP38 ARPC2 SLC30A10 TMCO1 RPL18 ATP8B4 DKC1 CA4 ZNF586 ADM SPAG7 PLXDC1 GMDS ADAMTS7
CENPC HFE BCAR3 SSTR3 STAT3 CHL1 MAN2B1 CADM4 PRB1 SRC PYCR1 ST6GAL1 RUVBL1 PPIL2 LINC01565 TERF2IP SPN SOD2 IGF2R CDC25B FUBP1 NUS1P3 PLP1 PLXNA1 CHIC2
RPL39L TWF2 BNC2 ATXN1 SLC38A6 DSG2 EDA2R HNRNPH2 SRPK3 CAPN9 RFX1 CALU NALF2 ATP5MJ SIKE1 GRK3 RGS5 PSMD10 ATG3 C10orf95 APPBP2 SLC22A1 RFPL2 GGA1 DICER1
CCL5 SPPL2B FBP2 SPINK2 HDAC6 B3GAT3 PLXNB1 RNASEH2A EED HLF ERC2 RECK ASIC2 EHMT1 DNAJC1 RIMS2 CALCA COG7 DAG1 EML3
